Organism: Homo sapiens
Source: Harmonizome dataset NIBR DRUG-seq U2OS MoA Box Gene Expression Profiles
Set type: drug perturbation
Association: gene-drug perturbation associations by differential expression of gene following drug perturbation
Measurement: gene expression by RNA-seq

Increased expression (1):
ADGRA1

Gene set: DC-50-QD52_0.1uM
Dose=0.1uM, Cts-1027, MMP-14 (Membrane-Type Matrix Metalloproteinase 1) Inhibitors;MMP-12 (Macrophage Elastase) Inhibitors;MMP-13 (Collagenase 3) Inhibitors;MMP-9 (Gelatinase B) Inhibitors;MMP-3 (Stromelysin 1) Inhibitors;MMP-8 (Neutrophil Collagenase) Inhibitors;MMP-2 (Gelatinase A) Inhibitors targeting MMP14, MMP11, MMP15, MMP16, MMP17, MMP19, MMP23A, MMP20, MMP27, MMP28, MMP21 (Novartis, 3342298)
Link: https://pubchem.ncbi.nlm.nih.gov/compound/3342298
